Gene set: Phenobarbital HepaRG-hCAR-KO GSE71446
Species: Homo sapiens
Database: Enrichr library RNA-Seq Disease Gene and Drug Signatures from GEO
Study: GSE71446
Set type: genes differentially expressed between conditions of a GEO RNA-seq study
Resource: http://www.ncbi.nlm.nih.gov/geo/

Up-regulated or higher (498):
IL6ST, SRXN1, MGST1, RPL26, HSPA1A, SERF2, EIF1, LBP, NID1, ABCB1, ELOVL5, TMED2, CYB5A, CNIH1, PPP2R1B, EEF1A1, AHSG, ACADSB, SLC39A7, SEC61A1, C9, MT-ND4L, HSPA8, GPX2, XPO1,
EIF2S3, PEBP1, ILRUN, RPS11, LMAN1, CBS, ANLN, CPB2, RPL17, EPHB4, MFSD2A, CLPTM1, TMEM176A, TARS1, CP, ATP6V0E2, ALDH6A1, SARS1, H2AZ2, ACAA1, NFE2L2, UGT1A1, SIRPA, TPT1, GSTA2,
HNRNPH3, RP4-608O15, PNPO, CYP3A5, GPD1, SULT1C2, RPL15, RPL11, SERPINA6, ALAS1, SLC30A1, TF, LRG1, MARS1, MORF4L2, FN1, ESRP2, ERGIC1, PHF8, TSPAN3, ARRDC3, APOB, RPS18, LONP2, CD164,
SGK2, MAT1A, RAB5IF, CTSL, IARS1, CFB, CA12, SLC38A3, SERINC5, C1S, PHGDH, ZNF512B, CD68, RPS6, CHPT1, GNE, SLC1A1, AOC1, PRR13, ITIH4, SERPINA10, CYP4F11, MTRNR2L6, CEMIP2, ODC1,
TMEM97, RPS17, SLC25A5, TXNDC5, AGXT, GPCPD1, PIR, FGA, SLC22A7, ABCA1, APMAP, TMEM176B, HSPE1, VMP1, ACY1, RDH11, F2, PLG, PGD, CYP4F3, DAO, MLEC, HNRNPH1, NPM1, SHMT1,
SULT2A1, ST6GAL1, SERPING1, DIO1, LARP4, MSX1, CYP3A7, PHKA2, ERP29, PLBD2, BHMT2, SDC1, SMPDL3A, EEF1G, C8A, TSKU, C1R, HNRNPC, DHRS3, AR, ZBTB20, ALDH3A2, SRRM2, HP, ATP2B4,
NFIC, RPL10, RPS16, RPL37A, RPL32, TKT, RPL23A, ABHD4, MT-ND6, ALDH1L1, TCEA1, FASN, RPS15A, PPARA, SLC47A2, MT-ATP6, PPIB, LRP1, ANO1, HSD17B6, SLC43A1, TOP2A, VTN, SLC7A11, GGH,
PCBP2, HSPA9, SMC4, HABP2, FETUB, HMGB1, LY6E, KDELR2, PSAT1, SERPINB1, OSGIN1, ORM1, MT-ND4, ORM2, MTDH, SLC31A1, SLC22A1, YARS1, C4A, CDO1, RPS14, RACK1, RPS23, SERPIND1, RPSA,
AKR1C3, RPS8, SERPINF2, AL135787, RPL12, RPL4, C5, RPL6, HNF4A, SCP2, EIF6, GRINA, CCPG1, PLOD1, MTND4P20, PAH, CES1, CYP2B6, CA2, DDIT4, RPL10A, COPZ1, SERPINC1, ACAD11, ACSM2B,
SLC47A1, CANX, RPLP0, AGMO, SLC27A5, DAB2, PIK3AP1, NPC2, ZFP36L1, UBB, UGT2B15, RPS9, TMBIM6, RPL30, ASGR1, ALDH1A1, HINT1, GPX3, BUB3, POR, SERPINA1, SLCO2B1, F13B, BLVRB, HSPA1B,
RGPD6, ENPP6, PLIN4, UGT1A4, NDUFC2, CPN2, REEP6, RPL31, KNG1, TPP1, SLC25A39, DGAT1, APOC1, RPS29, RPS24, AARS1, HPR, TMEM106C, SEC24D, ANK2, CHLSN, PCK2, HSP90AA1, HPD, PPDPF,
RPS2, APOE, GCLM, HNRNPA1, SOD1, FAT1, LTAP1, CPS1, ADGRA3, FGL1, PIPOX, C6, SLC2A10, ETNPPL, PON1, RPS4X, CYP2B7P, DPYS, RPL18A, SEC16B, APOA1, HGD, SERPINA11, PSMB2, EEF1B2,
EFNA1, SMIM14, GC, RPS20, ITIH1, UGT1A9, ABCB6, RPS15, CYP2A6, COL5A3, RDH16, SURF4, UGDH, SLC25A13, DHCR24, CAT, APCS, MTTP, PRODH2, B4GALNT1, SLC3A2, MAT2A, PCBD1, ECPAS, SEMA4G,
SERP1, CFHR4, EEF2, RPL7A, CRP, ABCG8, RCN1, TXN, HPX, RPS27, HMGN2, SEPHS2, ABCC2, XPOT, RPL37, RPL3, FUS, SERPINA3, HSPD1, CLIP1, FTH1, HSP90AB1, SLC40A1, CTSA, AMOTL1,
DGAT2, RPS3A, SNTB1, MUC3A, SLC38A4, VEGFA, RPS25, PSMA2, TRIM16, FTL, PABPC1, GSTO1, EPRS1, PTP4A1, ASPH, XBP1, FABP1, ALPI, AOX1, CENPF, CLU, RPL8, FAH, DENND11, PTGR1,
B4GALT1, RPL7, ALDH2, CFH, CYP2C19, MT-ND2, AMBP, PNKD, CALU, ACSM2A, RPL9P8, ERBB3, AKR1C2, PTGES3, RPS13, MSRB1, CREG1, TXNRD1, RNF167, EPHX1, TRIM16L, GJB1, CD24, RPL5, HRG,
FGB, PGRMC1, KLHDC10, ACSL1, AKR1C1, CFI, HMGB2, GPT2, CYP2A7, ARL6IP1, C8B, HJV, RPS12, MED13, PRDX1, IFNGR1, TXNDC17, FGG, PLIN2, HMGN1, IMPDH2, MT-ND5, RPL13A, CFHR1, SCCPDH,
BKGD, RPS3, CSF1, RPL18, TCP1, EI24, ARHGAP35, MKI67, GLYAT, SLC20A1, TNFSF10, PLGLB2, RPS6KA3, CD14, NUCKS1, MKNK2, APOA2, DNAJB1, ATF4, PTPRF, ALDH3A1, HDLBP, AZGP1, APOL6, SLC1A5,
MYH4, TEX2, C2orf72, RPL41, RBMX, CYP27A1, SQSTM1, AKR1B10, GARS1, AKR1D1, RPL21, PAPSS2, DCAF4L2, RPL29, SLC27A2, UGT1A5, MT-ND1, FKBP4, ENTPD5, IDH1, ITIH2, CYP2C9, PRG4, CREB3L3, ATXN1,
ABCB11, SHTN1, TP53INP2, EIF5, APOH, KPNA2, CYP2C8, AHCYL1, TALDO1, CFHR2, COL18A1, HSD17B13, RNF213, DDX5, ATRN, ARG1, HTATIP2, UBXN4, RPL23, GSTA1, ACSL5, UGT2B4, PAPOLA

Down-regulated or lower (495):
AFM, GAS6, GBF1, GNAI3, DSP, GFRA1, IQGAP1, PCNP, PRKDC, HNRNPF, RRM2B, AHR, CUX2, PPIA, CSTB, EIF3B, PRDX3, PPP1R3C, ARHGDIA, MYL12A, F2R, GSN, C1orf226, CDK5RAP2, MTRNR2L12,
ALCAM, TNS3, TUBA4A, FOXO3, FOSL2, TRNP1, TGM2, ABHD2, HIF1A, MTATP6P1, ALDH18A1, LASP1, PTTG1IP, DUSP1, TPM3, MYL6, BICC1, PLCD3, PRKAB2, NUMA1, CTTN, BAAT, TLN1, SPINK1, ESYT2,
STOM, PLXNB2, MT1X, NPTX2, APP, BCL2L1, MACF1, ACOT2, ATP1A1, MCCC1, ITGB1, THBS1, SLK, APOC3, SLC7A7, TNS1, KLF9, SYT7, ACTN1, KCNJ16, ADH1B, HSD17B4, IRS2, C1QL1, PAM,
LAMB2, SCD, SDHA, PCDH7, OPTN, UBC, ADH1A, CAP1, EZR, CYC1, SETD7, MXRA7, USP22, LAMB1, ANXA8, IGF2R, PTBP1, ACTR1B, ATP13A2, CHD4, TBC1D9B, PTPN11, MME, BNIP3, EIF4EBP2,
YWHAB, HMGCS2, YWHAZ, PGK1, TMEM43, SUPT6H, EXT1, CYP4A22, CALR, SPTAN1, WDR1, MAP4K4, TUBB, CAV1, SLC6A8, HADHA, CDKN1A, G0S2, ACTR3, NPR1, TGFBI, PINK1, NAMPT, LAMC1, ITPR3,
PSAP, HNRNPU, AKAP13, WDR13, LMO7, FAT4, MVP, GPAM, ARF3, NEB, G6PC1, DNER, ACAA2, NABP1, SACK1H, ANXA5, DUSP3, ANPEP, CGN, ATP5F1B, KRT6A, AC010970, WASHC4, TRAM1, IGFBP1,
ITGA5, TSC22D3, HLA-B, HPGD, ELL2, TMT1A, VGLL3, LMNA, MT-CO2, ATP1B1, PKLR, IRF6, CPD, CLSTN1, EIF3A, DYNC1H1, AJUBA, IGFBP3, RHOB, PTPRG, FKBP5, CNOT12, FLNB, HADHB, LEAP2,
NNT, CERS2, CYB5R3, S100A10, TNFRSF11B, AGRN, G3BP2, HEG1, IDI1, FADS1, TEAD1, PNRC1, EIF3C, PCNX4, PFKFB3, NIBAN2, CLDN1, YWHAQ, GLG1, LIMCH1, ANXA11, HSP90B1, LPCAT1, TLE5, MICAL2,
ACTG1, RRBP1, EGLN1, MAP7D1, EGLN3, IDH2, CTNNA1, TGFBR2, TRAM2, NXPH4, MGLL, ETNK2, STAT3, ATP11A, SDC3, FLNA, PTPRM, CADM3, SERBP1, LDHA, PXN, ACTB, SREBF2, GLUD1, EPPK1,
ACLY, PPL, GNAS, CRYZ, SFXN3, CBX3, IARS2, SLC38A2, LAMA5, CYP8B1, EEF1A2, GHITM, COL5A1, PALLD, SYT12, MPRIP, FSTL1, PPP2R1A, PPP1R3B, S100A16, PDZK1IP1, MAOA, HSPA5, APBB2, AGT,
GPC1, STEAP3, NNMT, TMSB10, SELENOP, HLA-C, PGAM1, GPX1, MT-ATP8, GTF2IP4, CYP4B1, COL8A1, NDRG1, EIF4A1, JUN, MCL1, PTPRU, TMSB4X, MGAT4B, ARHGEF18, GPI, PPIF, CYP4A11, MT2A, BCAR1,
TMEM248, AHNAK, NDUFS1, TIMP2, PDLIM1, HERC3, KRT19, FMO5, ENO1, ALDOB, TFPI, ARPC5, KHDRBS1, C6orf62, MRFAP1, EIF4G3, GNB1, SHC1, UGP2, VDAC1, DAPK1, MSN, MARCKS, MT-CO1, MYO1C,
ADI1, NRBP2, PLXNC1, HPCAL1, RHOC, PLEC, C3, RETSAT, PDZK1, TPM1, SULT1B1, KRT5, MICAL3, OGFRL1, ZBED3, CDK18, PDXK, ANXA8L1, CORO1C, ANXA2, VSTM2L, ACTR2, HIP1R, LRRK1, TNFRSF12A,
CCN2, GTF2I, TUBB2A, GBE1, ZXDB, HMGCS1, CCN1, KLF13, EHD2, HNRNPR, AMOTL2, RDX, TENM2, BSG, YBX1, G6PD, GYS1, SFPQ, PPP1CB, RHOA, ASAP1, GAPDH, PEG10, TBC1D8, LGALS4,
PRKAR1A, AXL, B2M, MYOF, ROS1, ANG, ATP2A2, BACE2, UGT2B7, H6PD, SH3BGRL3, TOB2, GNG12, HSD3B1, IGFBP2, TPM4, CALD1, CTSD, YBX3, DKK1, TPI1, ANKRD1, EPAS1, MYL12B, ECHS1,
CAV2, PDCD4, EIF4G2, MFGE8, MT-CO3, ERRFI1, KRT18, SERPINE1, TAGLN2, KRT8, HNRNPK, AKR7A3, CITED2, SOX4, AKAP12, DLG5, ADM, JPT2, ID2, UBA1, TGFBR1, CDC42, ABLIM1, MTRNR2L8, XRCC5,
FSTL3, DSEL, CD63, CHI3L1, EGFR, TTYH3, STK39, CA9, ZBTB38, UBAP2L, TES, EIF4G1, PCSK6, ACTN4, NEDD9, CRIM1, SCGN, INF2, CAPN2, CDC42SE1, KDR, SAA1, ARL6IP5, PROS1, MAP4,
FNBP1L, TCAF1, PDIA6, SLC2A1, GATM, PDIA4, SC5D, CAPN1, PDE4DIP, FBXO32, AHNAK2, MAP2, RAC1, PARP1, KCNB1, GPM6B, PFKL, KANK2, SERINC1, UQCRC1, ALDOA, FADS3, CS, PRSS23, ZYX,
IGFBP4, P4HB, KLF6, CTSB, ATP13A3, NOTCH2, FKBP1A, MYO15B, FLII, PKM, ITGA10, NDUFV1, DST, ANXA1, HTRA1, MYH9, CYTH3, EIF4A2, ERO1A, RPS6KA2, JAK1, PLOD2, EGR1, CAVIN1, SLC12A4,
INHBE, CD151, DLAT, ATP5F1A, SOD2, TGOLN2, IL6R, SPTBN1, SBDS, MTPN, ACADVL, ESYT1, PIK3R1, ASS1, DDX3X, BCKDK, ACSS3, COL12A1, RIPOR2, FDPS
